BRD-K72420232_-666_MCF7_6.0_h_10.0_um
Homo sapiens, Harmonizome dataset LINCS L1000 CMAP Signatures of Differentially Expressed Genes for Small Molecules

Set type: small molecule perturbation
Association: gene-small molecule associations by differential expression of gene following small molecule perturbation
Measurement: gene expression by L1000 assay

Increased expression (9):
CAV1 CAV2 CCNG2 HMOX1 INSIG1 NUPR1 RCBTB2 TGIF1 TXNIP

Decreased expression (5):
CDC25A GRWD1 GTPBP4 NOP16 PHLDA2
